Organism: Homo sapiens
Source: CM4AI KOLF21J CRISPRi Gene Perturbation Atlas, Harmonizome

Up-regulated genes (238):
ABI3, ABI3BP, ABRA, ACSM4, AIPL1, AMBP, AMOTL1, ANKRD62, ANO3, ARHGAP20, ARRDC2, ASB11, ASTL, ATAD3C, ATXN7L1, AWAT2, AZGP1, AZU1, BAAT, BCO1, BOD1, BTLA, C10orf90, C11orf16, C17orf113,
C2orf80, C3orf80, C7orf57, C9, CAMSAP1, CAPG, CATSPERT, CCDC9B, CCN6, CCNT1, CD200R1, CD274, CDKL4, CETN3, CIITA, CLCF1, CLIP2, CLPP, CLRN2, CNR2, CNTNAP3C, COL4A3, COLEC10, COPG1, CPLANE1,
CRHR1, CSF3R, CSMD3, CSTF1, CTSF, CX3CL1, CYSLTR1, DBH, DBX2, DCST1, DEFB131B, DEFB134, DESI2, DGAT2L6, DLK1, DLX3, DQX1, DTX3, ELF4, ENKD1, EXOC3L1, EXTL1, EYA3, FAM216B, FGL2,
FKBP6, FNDC7, FOXG1, FOXI2, FOXP3, FUT3, GAD1, GALNT5, GAR1, GAST, GFOD2, GJB3, GJD2, GLYAT, GOLGA5, GPR37L1, GPR52, GRM2, GZMM, HAPLN2, HAVCR1, HMX2, HSD17B13, IL22RA2, INSL3,
IP6K3, IPPK, ITGA10, ITGB3, ITIH2, IZUMO4, KCNA7, KCNJ2, KIF2B, KLK3, LILRB3, LIX1, LOC122526780, LRCOL1, LRRC14B, LRRC32, LRRC46, LSMEM1, LY6G5C, LYL1, MAEL, MAFA, MARK1, MAS1, MCU,
MGA, MGAT1, MRC1, MS4A4A, MSX2, MTA1, MUC6, MYL10, MYOZ2, NANOS3, NDRG1, NECAB2, NEUROD2, NFAM1, NOX3, NRSN2, NTRK2, NUDT4B, NUTM2A, NXNL2, OLIG1, OOSP3, OR2AJ1, OR52H1, OR56A4,
OR6B1, OTOA, OVCH1, P2RX7, PANK3, PATE4, PAX7, PGLYRP2, PHGR1, PKD2L1, PLEK2, PLET1, PPP1R27, PPP1R3A, PPP2R2D, PRAP1, PRR29, PRRT4, PRSS22, PRSS41, PRSS50, PTGFR, PTPN11, PTPN20, PTPN22,
RASL11A, REN, RFPL1, RGL4, RNMT, RPEL1, RSPH10B, SCN8A, SDCBP2, SERPINB7, SERTM2, SIX2, SLC25A45, SLC36A2, SLC36A3, SLC39A4, SLC52A1, SLC6A3, SLC6A7, SLC8A3, SLCO6A1, SMIM31, SMIM45, SPAG8, SPATA16,
SPINK14, SPMAP2L, SPNS2, SPOCD1, STX11, SYCP2, TAOK3, TAPT1, TAS2R50, TBX10, TBX22, TCP11, TFEC, THEM5, THTPA, TMEM65, TMEM86B, TMIGD3, TOP1, TREH, TREML1, TSPAN19, TTR, UBE2L5, UHMK1,
USP50, VMA12, VTCN1, WDR93, WFDC13, YARS1, ZBTB16, ZNF16, ZNF492, ZNF556, ZNF804B, ZNF837, ZPBP

Silenced gene: IFT122
